Gene set: CPC013 MCF7 24H-BRD-A39121618-10.0
Species: Homo sapiens
Database: Enrichr library LINCS L1000 Chem Pert
Set type: genes differentially expressed after treatment with a drug or compound
Resource: https://clue.io/

Up-regulated or higher (57):
ALDH3A1, METTL4, WNT7A, CLN3, MISP, KANSL1L, SYNGR3, LOC389906, CPD, IL16, TBC1D1, CASKIN2, CEP76, AASS, RPAP1, APMAP, USP14, APBB2, TMEM230, CD81, ERLIN1, NOC2L, CD47, KCND3, SMC1A,
INPP5B, HNRNPA3, AMDHD2, PAX4, ABAT, DTNA, ANKRD12, FLJ42627, PROS1, IL6ST, DUSP26, NAXD, LOC100170939, EP300, FAM234B, ADRA1A, ERGIC3, BNC2, LDB3, HAVCR1, DTL, HLA-DRA, PLCE1, ABCA1, BBIP1,
ITGA2, C2orf68, WSB2, CAPRIN1, CDHR1, PTK2B, ALDOB

Down-regulated or lower (22):
- AP3S2 (adaptor related protein complex 3 subunit sigma 2)
- ASMT (acetylserotonin O-methyltransferase)
- ATP2B4 (ATPase plasma membrane Ca2+ transporting 4)
- BLNK (B cell linker)
- BLOC1S1 (biogenesis of lysosomal organelles complex 1 subunit 1)
- CALM1 (calmodulin 1)
- CAPN9 (calpain 9)
- CCHCR1 (coiled-coil alpha-helical rod protein 1)
- CDK16 (cyclin dependent kinase 16)
- CPSF7 (cleavage and polyadenylation specific factor 7)
- DDX19A (DEAD-box helicase 19A)
- DPT (dermatopontin)
- EBP (EBP cholestenol delta-isomerase)
- GABBR1 (gamma-aminobutyric acid type B receptor subunit 1)
- HCG4B (HLA complex group 4B)
- HESX1 (HESX homeobox 1)
- HRH3 (histamine receptor H3)
- IKBKB (inhibitor of nuclear factor kappa B kinase subunit beta)
- KYAT3 (kynurenine aminotransferase 3)
- NET1 (neuroepithelial cell transforming 1)
- SLC39A4 (solute carrier family 39 member 4)
- TCERG1 (transcription elongation regulator 1)
